Ghr Mutation (569) mouse GSE988 sample 1401
Mus musculus, Enrichr library Gene Perturbations from GEO

Study: GSE988
Set type: genes differentially expressed after knockdown, knockout, mutation or overexpression of the named gene
Resource: http://www.ncbi.nlm.nih.gov/geo/

Up-regulated or higher (349):
Slc27a5, Uqcrc1, Ddt, Ech1, Pgd, Cyp3a13, Acadl, Rab9, Itgb1, Eef2, Serpina3n, Cox7a2, Gsto1, Tef, Furin, H2-K2, Aadac, Bcl6, Hadh, Ca5a, Gstt1, Cdo1, Ubc, Rpl7, Rarres2,
Vnn1, Hmgcs2, Rps15a, Cyp2d26, Gnmt, Nudt4, Dbt, Inmt, Aco2, Thrsp, Glrx3, H2-Q2, Rps3, Fh1, Rtn4, Cyp3a11, Hmgn1, Ndrg2, Fads1, Lcat, Hagh, Reep6, Acox1, Rpl6, Fbp1,
Adh1, Gm10221, Ass1, Gatd3a, Npc1, Usp2, Arg1, H2-Q7, Ctsl, Fdx1, Slc25a15, Plk3, Prdx1, Rps23, Ndufb6, Ell2, Cyp2b13, Serpina3m, Ugt1a10, Uox, Mpc2, Ndufb10, Irgm2, Por, H2-Q10,
Tmsb4x, Tdo2, Cmbl, Retreg1, Hsd17b11, H2-K1, H2bc4, Rida, Morf4l1, Aldh3a2, St3gal5, Cyp2b9, Azgp1, Apoe, Cisd1, Igfbp2, Pla2g12a, Tpmt, Hgd, Pgrmc1, Ahsg, Ppa1, Slc2a2, Ahcy, Cd302,
Ndufv1, Cyp2a12, Bckdhb, H2-D1, Rps7, Timm13, Serpina10, Aass, Suclg1, Upp2, Mrps18a, Sdhd, Cyp4a14, Cd74, Cebpa, Aldh7a1, Etfa, Cideb, Fbxo21, Uqcrb, F5, Psmb6, Lect2, Gstk1, Sult2a2,
Apoa1, Tmem97, Hsd17b4, Ly6c1, Apoa5, Pfdn6, Cyp4a10, Rpl19, F10, Hap1, Cpt1a, Atp5f1a, Slc37a4, Ehhadh, Cpt2, Acaa1b, Oat, Tgtp1, Pdha1, Itih2, Pemt, Lmo7, Park7, Sult1a1, Ak3,
Cyp2c50, Acadm, Sdhc, Septin10, Mbl2, Retsat, Fgb, Tgoln1, Polr2l, Rgs16, Atp5mj, Hpgd, Stard10, Psma6, Otc, Serpinc1, Hspb8, Nr1i3, Sult1d1, Mt1, Rpl21, Mt2, Cfhr1, Rdx, Rpl10,
Eif1, Gne, Cst3, Idh1, Eef1a1, Nherf1, Mrpl27, Lrp1, Hint1, Mnat1, Sod1, Dhrs4, 0610005C13Rik, H3c14, Gbp7, Ldha, Aldh1a1, Phb2, Osbpl1a, Ifitm3, Hsd11b1, Agxt, Gsta4, Qdpr, Wbp1,
Gabarapl1, Msrb1, Hamp, Chchd10, Pkp4, Apoc2, Cyb5a, Adk, Sun2, Apof, Ung, Atox1, Rnaset2a, Hspa9, Akr1c13, Chuk, Sem1, Plin2, Tpi1, Hspa8, Rps5, Phyh, Cyp2b10, Actg1, Apoc1,
Adh5, Bsg, Hrg, F2, Rgn, Cyp2c29, Agt, Asgr1, Ndufb11, Scarb1, Eci2, Ccl9, Prodh2, Aqp9, Cyp2e1, Herpud1, Ubb, Lpin1, Esd, Hao2, Rbp4, Cd1d2, Noct, Slc38a4, Rps6,
Dap, Prdx6b, Retreg2, Cyp3a25, Pcbd1, Slc10a1, Azin1, Cyp2a5, Sparc, Rab18, Cyp2f2, Cnn3, Hsd17b10, Apoh, Alas1, Ptp4a1, Ndufs2, Tbca, Prdx3, Fabp1, Sardh, Ang, Uqcrh, Pah, Fth1,
Ndufv2, Nnmt, Dpm1, Pttg1ip, Ephx2, Gng5, Fah, Cfl1, Ak2, Acaa2, Ctss, Cyp17a1, Gcdh, Ambp, Pxmp2, Wdr81, Slc27a2, Hibadh, Pon1, Pigr, Apoa2, Gc, Atp5pf, Rps3a1, MARC2,
Dnajb9, Dctpp1, Gstm1, Tff3, Rps2, Pck1, Cyp4a32, Abcd3, Igfbp1, Pnp, Nudt19, Hspe1, Ndufs5, Ndufa9, LOC100504882, Ang2, Aldh2, Gch1, Ndufs3, Serpina6, Errfi1, Hbb-b1, Hk1, Serpina1a, Ndufb8,
Tat, Prdx6, Saraf, Rnase4, Apoc4, Sar1b, Mtch2, Hp, Cyc1, Gstt2, Hadhb, Sft2d1, Iigp1, Gm11847, Slc7a2, Sephs2, Elob, Ces1c, Bhmt, Etfb, Cat, Cyp3a16, Vps28, Mrpl18

Down-regulated or lower (251):
Socs2, Erdr1x, Tomm7, Cd1d1, Scd1, Rdh11, Serpina1c, Rpl37a, Tmod3, Cyp2c67, Rdh7, Cyp2c38, Rbbp7, Serpina1b, Pisd, Gnas, Pcyt2, Mup5, Srpra, Masp1, Cyp4v3, Flii, Sec61a1, Inhca, Csad,
Dstn, Adipor2, Atf5, Rpl18, Zfp36l1, Kdelr1, Pcbp1, Ormdl3, Gpi1, Ddb1, Rrbp1, Dynll1, Orm2, Shmt2, Hspd1, Ca3, Serpina1e, Gpam, Pzp2, Eng, Ppp2r1a, Manf, Rpl37, Rpn2, B2m,
Lamp1, Selenot, Myl12b, Slc22a28, Hdlbp, Rad23b, Smdt1, Snx17, Hsd3b5, Fkbp8, Hc, Cd164, Slc22a30, Gcsh, Mug3-ps, Cyp2c70, Gjb2, Mgst1, Slc25a1, Rps27rt, Itih4, Tpt1, Kyat3, Mug1, Psd,
Hsd17b2, Pter, Rpl34, Sqstm1, Ethe1, Tfpi2, Tubb2a, Rps26, Gpr12, Ugdh, Lifr, Eno1b, Hsd17b12, Cfap68, Cp, Gpd1, Hsp90b1, Uqcrc2, Rpl23a, Cfhr4, Pla2g1b, Tab2, Rnf11, Higd2a, Psma3,
C4a, Rps11, Fpgs, Hsp90ab1, Immt, Atp5mk, Arpc2, Tuba1c, Ugt2b5, Uqcr10, Ddc, GM19491, Id2, Gorasp2, Copb2, Tuba1b, Pnrc1, Hba-a1, Rpl5, Itih3, Ttr, LOC100048884, Cyp7b1, Mcrip1, Gstz1,
Ptms, Chd4, Cmtm6, Hspa5, Jtb, Ociad1, G6pc1, Mup7, Acly, Rps24, Gstm3, Abcg2, Wdr83os, Gclc, Rpl41, BC004004, Cyb5b, Rps10, Prp2, Cyp2d12, Fga, Slc22a1, Orm1, Ppp2r5a, Nop10,
Comt, Igf1, Smpd1, Kng1, C9, Tpp1, Aldh9a1, Psmd1, Apcs, Serpind1, Gsta2, Rad51, G0s2, Tuba1a, Ahcyl1, Mef2d, Epn1, Mug2, Rpl22l1, Vtn, Ybx1, Sec61g, Cfh, Slc25a25, Alb,
Atp6v0e2, Pigt, Sec16a, Ly6e, Mup4, Dnaaf10, Zc3h3, Pdcd4, Hgfac, Mup3, Egfr, Amacr, Surf4, Igfals, Elovl5, Rae1, Serping1, Gsk3a, Asns, Tmem205, Psmd3, Psen2, Ces3a, Mst1, Sigmar1,
Cox6a1, Gstp1, Dbi, Cfi, S100a10, Anxa11, Uqcr11, Fabp5, Lgals9, Atf4, Akirin2, Serp1, Wfdc21, Rps28, Rps16-ps2, Dusp1, Cyp4a12b, LOC674800, Got2, Fgg, Stom, Rps18-ps6, Mup1, Hpx, Keg1,
F12, Psmd11, Rplp1, F7, Glud1, Gm6570, Alas2, Slc6a13, Glmp, Apob, Ccnl2, Rpl27a, Cyp8b1, Ephx1, Ca14, Prnp, Afm, Slc25a39, Lrg1, Cfhr2, Me1, Ndufb5, Inca1, Gnai3, Rab5c,
Txn1
